Organism: Homo sapiens
Source: CM4AI KOLF21J CRISPRi Gene Perturbation Atlas, Harmonizome

Up-regulated genes (221):
AANAT, ABCA9, ADRB2, ADRM1, ADTRP, AIPL1, ALAS2, ALKAL1, ALOX5AP, ANGEL1, AQP7, ARHGEF19, ASAH2, ASB16, ASCL2, ATP1A4, ATP2B3, BANF1, BORA, BRD4, BSND, BTK, C11orf16, C11orf87, CACNG1,
CAPN9, CARNS1, CCDC13, CCDC70, CCNI2, CD1D, CD69, CDCP2, CENPK, CEP57, CFB, CHRNA3, CLASRP, CLEC18C, CLP1, COL11A2, COL20A1, COL21A1, COLEC10, COMMD2, CYP4A11, DEPP1, DHH, DISC1, DLX3,
DOK7, DPY19L2, DRC11L, DRP2, DSPP, DUSP9, EBLN1, EDN3, EIF5A2, ENOPH1, ERAP2, EREG, EXOC3L4, EXOSC4, FAM135B, FCER2, FCRLB, FETUB, FIBIN, FMR1NB, FSBP, GABRR1, GARIN1A, GAS6, GBA2,
GCGR, GDF7, GET4, GJB3, GJC2, GNL1, GNRHR, GPR62, GPR75, GPT, GRP, GSTZ1, H2BK1, H4C13, HAL, HCRT, HORMAD1, HS3ST6, HSD11B1, HTR3C, ICAM5, IFIT2, IL1R2, IL9R, INSL6,
IQCJ, IRAG2, ISL1, ITIH6, KCNA3, KCNC3, KCNK6, KLHDC1, KLHL1, LACTB2, LAIR1, LANCL3, LGALS12, LGALS4, LOC112694756, LOC124905976, LPA, LSM6, LY86, MAFA, MAP3K12, MC1R, MEPE, MICA, MLIP,
MOGAT3, MSMP, MTUS1, MYG1, MYH7B, MYO15B, NCKAP1, NECAB3, NEUROG3, NLGN2, NLRP9, NOL7, NPM1, NPR3, NRN1, NSG2, NTRK3, OAZ3, OR13A1, OR2A25, OR2B6, OR52N4, OR6B1, OR8A1, OXT,
PCDHA2, PCDHGA4, PDE6C, PECAM1, PEX6, PF4V1, PHAF1, PHF24, PHOX2A, PKD1L1, PMM2, PNMA5, PRKAR2B, PROP1, PRR20G, PRX, PSG3, PSG8, PTPRC, PYDC5, RABEP2, RAD51AP2, RAP1A, RGS11, RHCG,
RPL13, RPL28, RRAD, S100A1, S1PR5, SAP30, SERF1B, SERPINA12, SERPINA5, SH2D6, SHC4, SLC25A41, SLC35D3, SLC6A5, SMIM18, SMIM22, SMIM31, SNAI2, SPEF1, SPHK1, SPINK13, SPINK9, STING1, SYNPO, TAF13,
TBC1D3L, TBCA, TCN1, TDRD9, TEKT5, TLR7, TMEM217, TMEM265, TMPRSS11D, TNFRSF17, TRIM41, TSHZ3, UFSP1, UGT2B7, UHRF1, VNN2, WDR86, ZFP3, ZNF436, ZNF454, ZNF487

Silenced gene: RIC3
